midodrine-7156
Homo sapiens, Harmonizome dataset CMAP Signatures of Differentially Expressed Genes for Small Molecules

Set type: small molecule perturbation
Association: gene-small molecule associations by differential expression of gene following small molecule perturbation
Measurement: gene expression by microarray

Increased expression (96):
GPRASP3, WHRN, INPP5B, DOHH, MXRA8, RAB33B, TFAP4, PLCD1, HDAC9, ZNF197, DAPP1, H2AX, ERI3, INPP4A, SLC16A10, MLH3, RUSF1, PAK1, USP20, SSH3, TMEM212, BAIAP2, TTC38, KRT34, PRKAG2,
LMBR1L, ZFHX3, SEMA3F, TTLL5, LRP1, HOXA6, PDLIM5, SLC27A2, MECP2, FGF1, KCNS1, CCPG1, JAK2, LIMK1, ARAP2, RAD54B, ARHGAP28, GNA14, FZR1, PACS1, OPRL1, DRP2, GATA2, NEDD9, MAPKAPK2,
SEC24D, SEC63, CNNM2, ATP6V0E1, FAM13A, ZNF93, FUT6, ELF4, TRPV1, MYL10, LRP3, CFLAR, NUDCD3, SMPDL3B, ATF5, ERC1, MPI, TMF1, HERC3, BSPRY, IPPK, TRAPPC14, GK, ZNF79, CTNND2,
GLI2, BICRA, EPS8L1, PTPN9, SLC24A1, IRAK3, BAZ1B, PELI2, TCF3, HK2, PTPN18, IL1RAP, RANBP3, ALDH6A1, VPS41, BTN3A2, NLRX1, AVL9, ORAI2, COL5A1, SRD5A3

Decreased expression (100):
- EFNA4 (ephrin A4)
- VASH2 (vasohibin 2)
- ZBTB24 (zinc finger and BTB domain containing 24)
- NPM3 (nucleophosmin/nucleoplasmin 3)
- TAF15 (TATA-box binding protein associated factor 15)
- SCAMP5 (secretory carrier membrane protein 5)
- GID4 (GID complex subunit 4 homolog)
- ZNF408 (zinc finger protein 408)
- OXR1 (oxidation resistance 1)
- SLC22A5 (solute carrier family 22 member 5)
- SLC8B1 (solute carrier family 8 member B1)
- GNB1L (G protein subunit beta 1 like)
- MUM1
- RBL1 (RB transcriptional corepressor like 1)
- GAB2 (GRB2 associated binding protein 2)
- CAMK1 (calcium/calmodulin dependent protein kinase I)
- DGCR11 (DiGeorge syndrome critical region gene 11)
- DLK2 (delta like non-canonical Notch ligand 2)
- MTNAP1 (mitochondrial nucleoid associated protein 1)
- UBTD1 (ubiquitin domain containing 1)
- ZNF385D (zinc finger protein 385D)
- SMG1 (SMG1 nonsense mediated mRNA decay associated PI3K related kinase)
- GDAP1 (ganglioside induced differentiation associated protein 1)
- THAP10 (THAP domain containing 10)
- ERCC2 (ERCC excision repair 2, TFIIH core complex helicase subunit)
- ELOVL4 (ELOVL fatty acid elongase 4)
- UBXN2B (UBX domain protein 2B)
- ECI1 (enoyl-CoA delta isomerase 1)
- ADCY7 (adenylate cyclase 7)
- NCS1 (neuronal calcium sensor 1)
- CCDC68 (coiled-coil domain containing 68)
- AKT1 (AKT serine/threonine kinase 1)
- TMEM38B (transmembrane protein 38B)
- GPR4 (G protein-coupled receptor 4)
- PSPC1 (paraspeckle component 1)
- PDK1 (pyruvate dehydrogenase kinase 1)
- C2orf42 (chromosome 2 open reading frame 42)
- ERF (ETS2 repressor factor)
- PHLDA3 (pleckstrin homology like domain family A member 3)
- SETD6 (SET domain containing 6, protein lysine methyltransferase)
- ST3GAL5 (ST3 beta-galactoside alpha-2,3-sialyltransferase 5)
- AEN (apoptosis enhancing nuclease)
- YOD1 (YOD1 deubiquitinase)
- SDAD1 (SDA1 domain containing 1)
- CLEC16A (C-type lectin domain containing 16A)
- RAB3A (RAB3A, member RAS oncogene family)
- PHC1 (polyhomeotic homolog 1)
- STK16 (serine/threonine kinase 16)
- PLEKHJ1 (pleckstrin homology domain containing J1)
- CCNJL (cyclin J like)
- PAK3 (p21 (RAC1) activated kinase 3)
- RPL13P5 (ribosomal protein L13 pseudogene 5)
- FGD1 (FYVE, RhoGEF and PH domain containing 1)
- PRKAA2 (protein kinase AMP-activated catalytic subunit alpha 2)
- ZNF33B (zinc finger protein 33B)
- SIPA1 (signal-induced proliferation-associated 1)
- MOCS3 (molybdenum cofactor synthesis 3)
- MTG1 (mitochondrial ribosome associated GTPase 1)
- MMP1 (matrix metallopeptidase 1)
- PPCS (phosphopantothenoylcysteine synthetase)
- MRPL44 (mitochondrial ribosomal protein L44)
- CCDC69 (coiled-coil domain containing 69)
- SCAI (suppressor of cancer cell invasion)
- TMC5 (transmembrane channel like 5)
- TEDC2 (tubulin epsilon and delta complex 2)
- IFT54 (intraflagellar transport 54)
- RGS19 (regulator of G protein signaling 19)
- DCLRE1B (DNA cross-link repair 1B)
- SEC22A (SEC22 homolog A, vesicle trafficking protein)
- DGKD (diacylglycerol kinase delta)
- CLCF1 (cardiotrophin like cytokine factor 1)
- RPAP2 (RNA polymerase II associated protein 2)
- PUS7L (pseudouridine synthase 7 like)
- ATAD5 (ATPase family AAA domain containing 5)
- OXTR (oxytocin receptor)
- EAF2 (ELL associated factor 2)
- KATNBL1 (katanin regulatory subunit B1 like 1)
- ACTN4 (actinin alpha 4)
- QTRT2 (queuine tRNA-ribosyltransferase accessory subunit 2)
- H1-3 (H1.3 linker histone, cluster member)
- EDC3 (enhancer of mRNA decapping 3)
- USP39 (ubiquitin specific peptidase 39)
- KMT5A (lysine methyltransferase 5A)
- NALF1 (NALCN channel auxiliary factor 1)
- SNX10 (sorting nexin 10)
- PRRG4 (proline rich and Gla domain 4)
- USP6NL (USP6 N-terminal like)
- LOC730101 (uncharacterized LOC730101)
- ABHD17B (abhydrolase domain containing 17B, depalmitoylase)
- POLM (DNA polymerase mu)
- EPPK1 (epiplakin 1)
- THBS3 (thrombospondin 3)
- SPSB1 (splA/ryanodine receptor domain and SOCS box containing 1)
- MATCAP2 (microtubule associated tyrosine carboxypeptidase 2)
- ADGRF1 (adhesion G protein-coupled receptor F1)
- PRMT7 (protein arginine methyltransferase 7)
- DNAJC3 (DnaJ heat shock protein family (Hsp40) member C3)
- GNAZ (G protein subunit alpha z)
- SLC2A10 (solute carrier family 2 member 10)
- TNS2 (tensin 2)
